Set: Lin28 Let-7 Caudal Body GSE123193 1
Species: Mus musculus
Database: Enrichr library RNAseq Automatic GEO Signatures Mouse
Study: GSE123193
Set type: genes differentially expressed between conditions of a GEO RNA-seq study

Up-regulated or higher (249):
1500009L16Rik, 4933406P04Rik, 9130401M01Rik, Abhd12, Abr, Ackr1, Adar, Adgrg2, Adipor1, Ado, Aen, Afg3l1, AI606181, Akirin1, Ankle1, Ankrd44, Anxa11, Aoc3, Aplp1, Arhgap45, Arhgef10l, Arid3b, Atf2, Atf4, Atxn1l,
Bak1, BC049715, BC067074, Bcat2, Bcl2l12, Bcl7b, Bicd2, Bpifb1, C1qb, C3ar1, Calcrl, Casp1, Ccdc117, Ccdc137, Ccne1, Cdk18, Cdx4, Cenpw, Cggbp1, Cisd2, Ciz1, Clock, Clu, Cmtm6, Col15a1,
Col22a1, Col6a2, Cops7b, Cpne2, Cpt1c, Crispld1, Ctdsp2-ps, Ctla2b, Ctsb, Ctxn1, Cx3cr1, Dact3, Daglb, Dclk1, Ddx56, Dele1, Deup1, Dgat2, Dmgdh, Dok7, Dpysl3, Dtx2, Dusp1, Ei24, Evc,
F2rl3, Fam13b, Fam167b, Fam20b, Fam217a, Fam222b, Fcrl2, Fem1b, Fermt3, Fhl3, Fnbp1, Frmd8, Fxyd6, Galnt17, Gas6, Gbp9, Gch1, Gemin7, Get4, Gimap8, Glp1r, Gm10232, Gm12551, Gm12928, Gm13688,
Gm14308, Gm14730, Gm2237, Gm27021, Gm3468, Gm43110, Gm43720, Gm43802, Gm527, Gm7008, Gm7335, Gm8113, Gpr161, Gpr62, Gpr83, Gucy2c, H4c12, Helz2, Hif1an, Hk3, Hmces, Iffo2, Igf2bp1, Impact, Ints11,
Elk3, Kctd10, Klhdc8b, Klhl21, Litaf, Lrp1b, Lrp5, Ltc4s, Ly6g5b, Madcam1, Man2b1, Mapkbp1, Mcoln2, Mief2, Mlf2, Mrc2, Nckipsd, Ndufaf7, Necap1, Nrde2, Nsmf, Nubp1, Olfm2, Orc2, Otulin,
Parp8, Pcdhgb2, Pced1a, Pcgf3, Pde10a, Pde9a, Pdf, Pdlim7, Pdp2, Pdxk, Pea15a, Peds1, Pex5, Pex7, Pglyrp3, Phlda3, Pithd1, Pitpnm1, Plekha3, Plekhb2, Plekhh1, Plekho1, Plk3, Plpbp, Ppp1ccb,
Prickle2, Prkag2, Prr5, Psma8, Ptgis, Ptpa, Retreg1, Rgs19, Rhob, Rhod, Rhou, Ripor1, Rnf11, Rnf26, Rpl36a-ps3, Rpusd3, Rrp7a, Rybp, Scamp5, Sh3bp1, Shc2, Slc1a5, Slc25a38, Slc35a1, Slc35f5,
Slc43a2, Smg5, Smg9, Smim12, Smyd5, Snx11, Speg, Spns1, Tap2, Tarbp2, Tbata, Tbc1d16, Tent4b, Tmc8, Tmem150a, Tmem201, Tmem254, Tmem273, Tmem98, Tmppe, Tomt, Tpm1, Tprkb, Tprn, Traf4,
Trim6, Triobp, Tsr2, Ttc7b, Ttll12, Tulp4, Uhmk1, Unc45a, Upk1b, Vapb, Vav1, Vcpip1, Wbp1l, Wbp2, Yars1, Yeats4, Ykt6, Zbtb16, Zbtb5, Zc3h14, Zdhhc16, Zfp64, Zfp987, Zyg11a

Down-regulated or lower (250):
4930550C14Rik, 6820431F20Rik, Dcc, Abhd18, Ace, Acyp1, Adamts17, Adamts5, Adora2b, Agl, Agpat5, Aimp1, Aldh6a1, Amer1, Ankfy1, Ankrd12, Ankrd42, Arhgef26, Arid4b, Armh4, Atp13a3, BC003331, Bclaf1, Bclaf3, Bmx,
Bnip3, Ca3, Cadps2, Catsperz, Cav1, Cbx3, Ccdc198, Ccdc34, Ccdc90b, Cd200, Cdk7, Cdo1, Cebpa, Cep290, Cep41, Cep70, Cflar, Chm, Chrdl1, Clca1, Cmc1, Cnep1r1, Cntrl, Col14a1, Col4a6,
Coxfa4l2, Cpa2, Cpa4, Cpne3, Crybg3, Dapl1, Dbndd2, Dbx1, Dbx2, Dnaaf10, Dnah2, Dpp4, Dync2li1, Dynlt1b, Dzip3, Eapp, Edaradd, Emsy, Ero1a, Fahd1, Fam135a, Fam151b, Fam181a, Fas, Fbxo36,
Fgl2, Flrt3, Fmo2, Fstl1, Gapdh-ps14, Gata6, Gli1, Gm10053, Gm10075, Gm10171, Gm10557, Gm10705, Gm11620, Gm12696, Gm13007, Gm13378, Gm13456, Gm14122, Gm14584, Gm21092, Gm21981, Gm21985, Gm21992, Gm42957, Gm44790,
Gm4724, Gm4994, Gm5075, Gm5844, Gm6136, Gm6641, Gm7206, Gm7870, Gm9726, Gpr155, Gpr19, Gpr26, Gucy1a1, H2ac14-ps, H2bc27, H2bc6, Hes3, Hhip, Higd1a, Hmgn3, Hnmt, Hprt1, Ift56, Igfbpl1, Ikbkg,
Il17f, Itgav, Itpk1, Kcne5, Kdm3a, Kif5a, Kirrel3, Klhdc7a, Krt83, Lbhd1, Lhfpl1, Lhfpl4, Lmbr1, Lrp2, Lrr1, Lrrc74b, Lrrc8d, Lrrn3, Ly9, Lysmd3, Lztfl1, Mapda, Me3, Mettl26, Mif,
Mitd1, Atr, Mmut, Morc3, Mospd2, Mrps17, Msr1, Mttp, Nanp, Nipal1, Nkain3, Nkx6-1, Nmnat2, Nr2c2, Nrep, Nrk, Nsdhl, Ntaq1, Ntf3, Oasl1, Ociad2, P3h3, P4htm, Paics, Paox,
Pde11a, Pdk1, Pdzrn4, Pex39, Pigf, Pgk1, Phkb, Phlda1, Plin3, Pola1, Polr2k, Ppfia2, Ppp1r3g, Ppp4r3b, Prim1, Prss23, Qrfp, Rad51c, Rapgefl1, Rdh10, Rfx4, Rfx5, Ric3, Rida, Rnf152,
Ro60, Rpl6l, Rpl9-ps4, Scg5, Scml4, Sdk1, Sell, Sema3e, Septin10, Sgip1, Sgpp2, Sh3bgrl, Shc4, Slc14a2, Rfc1, Slc25a20, Slc25a32, Slc35f3, Slc5a1, Smc4, Smim14, Smim8, Snrpb2, Sox5, Sox6,
Srr, Steep1, Syap1, Tars1, Tcf19, Tm7sf2, Tmem114, Tmsb15b2, Tshz1, U2af1, Ube4a, Ulk4, Ust, Utrn, Vps13a, Vps13c, Xylt1, Zc3h12a, Zdhhc4, Zfp54, Zfp654, Zfp867, Zfp973, Znrf3, Zzef1
